Gene list: Tirabrutinib (hydrochloride)_SK-MEL-2
Species: Homo sapiens
Database: Harmonizome dataset Tahoe Therapeutics Tahoe 100M Perturbation Atlas
Description: Tirabrutinib (hydrochloride) perturbation in SK-MEL-2 cell line (Tahoe Therapeutics)
Set type: drug perturbation
Association: gene-drug perturbation associations by differential expression of gene following drug perturbation
Measurement: gene expression by RNA-seq

Increased expression (100):
- HSP90AB1 (heat shock protein 90 alpha family class B member 1)
- VIM (vimentin)
- CXCL8 (C-X-C motif chemokine ligand 8)
- FN1 (fibronectin 1)
- EEF2 (eukaryotic translation elongation factor 2)
- HSP90AA1 (heat shock protein 90 alpha family class A member 1)
- FNDC3B (fibronectin type III domain containing 3B)
- PABPC1 (poly(A) binding protein cytoplasmic 1)
- ICAM1 (intercellular adhesion molecule 1)
- SFTPA2 (surfactant protein A2)
- FMN1 (formin 1)
- GOLGA4 (golgin A4)
- NPM1 (nucleophosmin 1)
- ANKRD1 (ankyrin repeat domain 1)
- NAMPT (nicotinamide phosphoribosyltransferase)
- EIF4A2 (eukaryotic translation initiation factor 4A2)
- SOD2 (superoxide dismutase 2)
- POTEF (POTE ankyrin domain family member F)
- MATR3 (matrin 3)
- PGK1 (phosphoglycerate kinase 1)
- SPARC (secreted protein acidic and cysteine rich)
- BHLHE40 (basic helix-loop-helix family member e40)
- MSN (moesin)
- SQSTM1 (sequestosome 1)
- YWHAZ (tyrosine 3-monooxygenase/tryptophan 5-monooxygenase activation protein zeta)
- SPAG9 (sperm associated antigen 9)
- SPTBN1 (spectrin beta, non-erythrocytic 1)
- GARS1 (glycyl-tRNA synthetase 1)
- SERPINA3 (serpin family A member 3)
- LAMP2 (lysosome associated membrane protein 2)
- CSDE1 (cold shock domain containing E1)
- NEDD4L (NEDD4 like E3 ubiquitin protein ligase)
- RBMS3 (RNA binding motif single stranded interacting protein 3)
- LSAMP (limbic system associated membrane protein)
- EIF3A (eukaryotic translation initiation factor 3 subunit A)
- EIF1 (eukaryotic translation initiation factor 1)
- CLINT1 (clathrin interactor 1)
- TXNRD1 (thioredoxin reductase 1)
- RAB7A (RAB7A, member RAS oncogene family)
- MYH9 (myosin heavy chain 9)
- HNRNPU (heterogeneous nuclear ribonucleoprotein U)
- RNF145 (ring finger protein 145)
- SERPINE2 (serpin family E member 2)
- NAP1L1 (nucleosome assembly protein 1 like 1)
- PFKFB4 (6-phosphofructo-2-kinase/fructose-2,6-biphosphatase 4)
- HIVEP2 (HIVEP zinc finger 2)
- MT2A (metallothionein 2A)
- SEC24A (SEC24 homolog A, COPII component)
- CD44 (CD44 molecule (IN blood group))
- HSPA8 (heat shock protein family A (Hsp70) member 8)
- TNIP1 (TNFAIP3 interacting protein 1)
- EIF4A1 (eukaryotic translation initiation factor 4A1)
- ATP13A3 (ATPase 13A3)
- TM4SF1 (transmembrane 4 L six family member 1)
- P4HA1 (prolyl 4-hydroxylase subunit alpha 1)
- RBM39 (RNA binding motif protein 39)
- PRRC2C (proline rich coiled-coil 2C)
- CALU (calumenin)
- CALM2 (calmodulin 2)
- CHD1 (chromodomain helicase DNA binding protein 1)
- ANXA2 (annexin A2)
- PPP2R2A (protein phosphatase 2 regulatory subunit Balpha)
- FXR1 (FMR1 autosomal homolog 1)
- PJA2 (praja ring finger ubiquitin ligase 2)
- TFPI2 (tissue factor pathway inhibitor 2)
- DNAJC5 (DnaJ heat shock protein family (Hsp40) member C5)
- RPS6 (ribosomal protein S6)
- PLEC (plectin)
- PRPF40A (pre-mRNA processing factor 40A)
- KTN1 (kinectin 1)
- PTGES3 (prostaglandin E synthase 3)
- CD59 (CD59 molecule (CD59 blood group))
- EMP1 (epithelial membrane protein 1)
- CCND1 (cyclin D1)
- TKT (transketolase)
- VEGFA (vascular endothelial growth factor A)
- ADAM17 (ADAM metallopeptidase domain 17)
- TPM3 (tropomyosin 3)
- KIF5B (kinesin family member 5B)
- QKI (QKI, KH domain containing RNA binding)
- HSPD1 (heat shock protein family D (Hsp60) member 1)
- DNAJA1 (DnaJ heat shock protein family (Hsp40) member A1)
- STAT1 (signal transducer and activator of transcription 1)
- TNNC1 (troponin C1, slow skeletal and cardiac type)
- PTMA (prothymosin alpha)
- PCBP2 (poly(rC) binding protein 2)
- HSPA4 (heat shock protein family A (Hsp70) member 4)
- NAV2 (neuron navigator 2)
- SMG1 (SMG1 nonsense mediated mRNA decay associated PI3K related kinase)
- SEPTIN7 (septin 7)
- HSPA9 (heat shock protein family A (Hsp70) member 9)
- GOLGB1 (golgin B1)
- XRCC6 (X-ray repair cross complementing 6)
- UBA6 (ubiquitin like modifier activating enzyme 6)
- EIF4G1 (eukaryotic translation initiation factor 4 gamma 1)
- EPS8 (EGFR pathway substrate 8, signaling adaptor)
- WDR43 (WD repeat domain 43)
- ATP1A4 (ATPase Na+/K+ transporting subunit alpha 4)
- DSCAM (DS cell adhesion molecule)
- SEPTIN9 (septin 9)

Decreased expression (100):
NLGN1, HSPA5, FMNL2, TPTEP2-CSNK1E, RAD51B, PPP2R3A, DCBLD2, FHIT, ZBTB20, ITGB5, KCNQ5, WWOX, MAML3, FLNB, SMURF1, FGGY, PCNX1, CADM1, TCF20, TMTC2, UBR5, IFI6, DLG1, LINGO2, CCDC91,
SOX5, OGT, PRELID2, TMEM45A, DENND1A, WDR26, GAPDH, ZNF33A, CYB5R3, FRMD3, RPL38, CNIH3, SKAP2, PRRC2B, ARB2A, CDC27, TANC1, ITCH, BCAS3, DNAH14, COX7B2, NCAPG2, PPFIA4, ZC3HAV1, RPLP1,
CLEC2D, TP63, IGF1R, SMC4, DIP2B, PCBP3, CD58, CDK6, RRM2, MXI1, SLF2, BBS9, UBE2D2, BRAF, EHBP1, NRG3, FNIP1, LRMDA, NHSL1, ITGA3, TMSB10, PARP14, OGA, SREBF2, MACROD2,
SSH2, ACSS3, EPC2, RPS16, CCDC14, HSP90B1, EFL1, FRMD5, IQGAP3, AGAP1, SERPINB6, CUX1, ROBO1, TANC2, TRIP4, PTBP2, COMMD10, PER3, PTTG1IP, KIAA1958, NGLY1, PMP22, PLEKHH2, HLCS, PXYLP1
